BRD-K53932786_2-Dichloromethyl-4-ethylsulfanyl-6-phenyl-[1,3,5]triazine MLS-0208612.0001_A375_6.0_h_10.0_um
Homo sapiens, Harmonizome dataset LINCS L1000 CMAP Signatures of Differentially Expressed Genes for Small Molecules

Set type: small molecule perturbation
Association: gene-small molecule associations by differential expression of gene following small molecule perturbation
Measurement: gene expression by L1000 assay

Increased expression (205):
1060P11.3, ADAMTS1, ADM, ADRB2, ANKRD10, APOD, ARC, ARG2, ARHGAP29, ARHGEF2, ARID5B, ARL4A, ASNS, ASS1, ATF3, ATF4, BHLHE40, BRD2, BTG1, BTG2, C4BPA, C7, CCN1, CCNG2, CCNL1,
CD55, CDKN1A, CDKN2AIP, CEBPA, CEBPG, CHAC1, CHI3L1, CHI3L2, CHIC2, CITED2, COL14A1, CSRP1, CTH, CXCL2, CXCL3, CXCL8, DBT, DCN, DDAH1, DDIT3, DDIT4, DEPP1, DNAJB1, DNAJB2, DNAJB9,
DSP, DUSP1, DUSP10, DUSP14, DUSP2, DUSP5, DYRK3, EFNA1, EGR1, EGR2, EGR3, EIF1, EIF5, ETS1, FAM117A, FCMR, FHL2, FOLH1, FOS, FOSB, FOSL2, GABARAPL1, GADD45B, GEM, GLA,
GNAS, GPM6B, H1-2, H2AC6, H2BC12, H2BC8, H4C8, HAL, HERPUD1, HES1, HMGCS1, HMOX1, HSD11B1, HSPA6, ID2, IER2, IER3, IER5, IFI16, IFRD1, IGFBP5, IGHM, IGKV3-20, IL6, IL6R,
IRF1, IRS2, ISG20, JUN, JUNB, JUND, KDM3A, KLF10, KLF2, KLF4, KLF5, KLF6, KLHL21, KLHL24, KLK5, KRT14, KRT15, KRT17, KRT23, LARP6, LIF, LIPG, LRRFIP1, LUM, LXN,
MAFF, MAOB, MAP1LC3B, MCL1, MGP, MIR22HG, MYC, NDRG1, NEFL, NFIL3, NKX3-1, NR4A1, NR4A2, NR4A3, NRIP1, NUPR1, ODC1, OSER1, PCK2, PDCD4, PDGFA, PEG3, PFKFB3, PIM1, PLA2G2A,
PLAAT4, PMAIP1, PNP, PNRC1, PPP1R15A, PTGER4, PTGS2, RARRES1, RGS2, RHOB, RNMT, RSRC2, SAT1, SCGB2A2, SELENOP, SERPINA3, SFRP4, SGK1, SIK1, SIK3, SIRT1, SLC38A2, SLC3A2, SLPI, SNAI2,
SNHG32, SOCS3, SOX4, SOX9, SRSF7, STC2, TAF1D, TBX3, TCIM, TENT5C, TGIF1, TIPARP, TNFAIP3, TNFRSF12A, TOB1, TRIB1, TRIB3, TSC22D1, TSC22D2, TSC22D3, TUFT1, VTCN1, XBP1, YPEL5, ZFAND5,
ZFP36, ZFP36L1, ZNF165, ZNF331, ZW10

Decreased expression (75):
- TSPAN12 (tetraspanin 12)
- CCL5 (C-C motif chemokine ligand 5)
- CD46 (CD46 molecule)
- PFN2 (profilin 2)
- PSMB1 (proteasome 20S subunit beta 1)
- PGK1 (phosphoglycerate kinase 1)
- TM9SF2 (transmembrane 9 superfamily member 2)
- VDAC1 (voltage dependent anion channel 1)
- SCARB2 (scavenger receptor class B member 2)
- LOXL2 (lysyl oxidase like 2)
- KIF20A (kinesin family member 20A)
- PTPRN2 (protein tyrosine phosphatase receptor type N2)
- NRP1 (neuropilin 1)
- IMPA2 (inositol monophosphatase 2)
- PLBD1 (phospholipase B domain containing 1)
- GALNT7 (polypeptide N-acetylgalactosaminyltransferase 7)
- SRSF1 (serine and arginine rich splicing factor 1)
- PSCA (prostate stem cell antigen)
- TNFRSF21 (TNF receptor superfamily member 21)
- KCNJ15 (potassium inwardly rectifying channel subfamily J member 15)
- NQO1 (NAD(P)H quinone dehydrogenase 1)
- VCAM1 (vascular cell adhesion molecule 1)
- PODXL (podocalyxin like)
- TFDP1 (transcription factor Dp-1)
- MRTFB (myocardin related transcription factor B)
- CD93 (CD93 molecule)
- TOP2A (DNA topoisomerase II alpha)
- ZMYM3 (zinc finger MYM-type containing 3)
- CLCA4 (chloride channel accessory 4)
- CDC50A (cell division cycle 50 P4-ATPase accessory subunit A)
- SDC2 (syndecan 2)
- CA12 (carbonic anhydrase 12)
- RNF128 (ring finger protein 128)
- ANPEP (alanyl aminopeptidase, membrane)
- GALNT12 (polypeptide N-acetylgalactosaminyltransferase 12)
- CD74 (CD74 molecule)
- EMP2 (epithelial membrane protein 2)
- ADAM10 (ADAM metallopeptidase domain 10)
- HPGD (15-hydroxyprostaglandin dehydrogenase)
- SCNN1A (sodium channel epithelial 1 subunit alpha)
- DSCC1 (DNA replication and sister chromatid cohesion 1)
- B3GNT1
- AKR1C3 (aldo-keto reductase family 1 member C3)
- VWF (von Willebrand factor)
- ATP6AP1 (ATPase H+ transporting accessory protein 1)
- UXS1 (UDP-glucuronate decarboxylase 1)
- PDIA3 (protein disulfide isomerase family A member 3)
- PON2 (paraoxonase 2)
- ANP32A (acidic nuclear phosphoprotein 32 family member A)
- ATP5MC3 (ATP synthase membrane subunit c locus 3)
- NID1 (nidogen 1)
- ADCY9 (adenylate cyclase 9)
- SLC39A8 (solute carrier family 39 member 8)
- NETO2 (neuropilin and tolloid like 2)
- HMGN3 (high mobility group nucleosomal binding domain 3)
- PDE10A (phosphodiesterase 10A)
- OLFML2A (olfactomedin like 2A)
- LAPTM4B (lysosomal protein transmembrane 4 beta)
- RHOBTB3 (Rho related BTB domain containing 3)
- LAMP1 (lysosome associated membrane protein 1)
- LYZ (lysozyme)
- NMU (neuromedin U)
- COL3A1 (collagen type III alpha 1 chain)
- LMNB2 (lamin B2)
- MDFIC (MyoD family inhibitor domain containing)
- AUTS2 (activator of transcription and developmental regulator AUTS2)
- HACD3 (3-hydroxyacyl-CoA dehydratase 3)
- LMNB1 (lamin B1)
- MRPS28 (mitochondrial ribosomal protein S28)
- CSRP2 (cysteine and glycine rich protein 2)
- APP (amyloid beta precursor protein)
- MEX3D (mex-3 RNA binding family member D)
- PARP1 (poly(ADP-ribose) polymerase 1)
- FGFR3 (fibroblast growth factor receptor 3)
- ROBO1 (roundabout guidance receptor 1)
